# AD-40-WB93_1uM

Organism: Homo sapiens
Source: Harmonizome dataset NIBR DRUG-seq U2OS MoA Box Gene Expression Profiles
Set type: drug perturbation
Association: gene-drug perturbation associations by differential expression of gene following drug perturbation
Measurement: gene expression by RNA-seq

Dose=1uM, Avutometinib, MEK1 Inhibitors targeting MAP2K1 (Novartis, 16719221)

Increased expression (45):
HSPB1, KRT17, MFAP2, MDK, LGALS1, PHPT1, SELENOM, TNF, LMNA, KRT81, BLVRB, THOC6, MYL9, CTSD, UBA1, C19orf33, ROMO1, PTOV1, FXYD6-FXYD2, RFNG, ITPR2, NDUFB7, SCAND1, NDUFA11, SCG2,
DDAH2, HSD17B10, SLC9B2, NDUFA13, CKB, CLIC3, MVP, COX8A, SIVA1, EDN2, LGALS3BP, CMTM3, TMEM258, CDC34, RABAC1, CNN1, PRDX5, GLIPR2, ERGIC3, CLU

Decreased expression (127):
FHL2, COTL1, RAB7B, MT2A, MAGEA12, TGM2, NOLC1, JPT1, KCMF1, ARHGEF10, RBM3, PARN, SNX5, TPT1, RAB5IF, PCID2, RNF7, ARL2BP, CAV1, EIF3B, NPM1, TOMM5, MRPL3, PSMD8, CHCHD3,
CYCS, NCAPD2, PPME1, RPS4X, XPO1, EIF3I, TBC1D20, NIFK, MLLT6, PPP6C, RIC8B, PHLDA2, PLIN4, YBX3, GNL3, PANK3, UBE2E3, ERLEC1, SCHIP1, SEC22B, SPC25, CD46, TRAF3, NEK2, RPS8,
EIF4A3, INPP5F, HNRNPC, CYTL1, DDX5, RPS12, RRP8, SLC25A21, AOPEP, ASH2L, RPL17-C18orf32, SNRPF, SLC9D1, IFT46, SNAP23, FYRD1, EBNA1BP2, GOLT1A, TMEM167A, RPL12, ETV4, CDC27, RPL9, DNAJC5, CBFB,
ATAD2, EEF1A1, NOP56, SDHAF3, HMGB2, NNT, LAMA1, SRSF4, MAGEA8, PSMD14, DR1, POLR1A, DDX24, MPC2, HNRNPF, POLGARF, SEC61B, INO80C, LPIN2, ZMAT3, MRFAP1, HACD3, RPL5, LIN28A, RBBP8,
MRPS7, UBR7, N4BP2L2, ZNF26, AKR1B1, ZWINT, MTERF1, PPFIBP1, EFEMP1, DTD1, LAPTM4B, ZNF516, CUL2, KIAA0319L, ACO2, ATN1, LIN7C, LNP1, RPS23, DEAF1, TFDP1, HNRNPD, SSU72, SPATS2L, MRPL20,
ARL8B, RIPK2

Link: https://pubchem.ncbi.nlm.nih.gov/compound/16719221
